Gene list: CYFIP2
Organism: Homo sapiens
Source: Harmonizome dataset CM4AI KOLF21J CRISPRi Gene Perturbation Atlas
Set type: gene perturbation
Association: gene-gene perturbation associations by differential expression of gene A following perturbation of gene B
Measurement: gene expression by RNA-seq
cytoplasmic FMR1 interacting protein 2.  (NCBI Entrez Gene Database, 26999)

Increased expression (241):
RSAD2, TMEM132C, TRIM7, MOS, SEL1L2, TMEM171, BTNL8, TBX3, C1orf141, PLD3, SLC12A3, ADGB, SCG3, THBD, GH2, CHRM4, PITPNA, SPAG6, CD274, GNG8, MEIOSIN, LGALS2, NOX1, TSKS, PRAP1,
OSR2, PCDHGB3, PCDHB1, NTRK1, HLX, UPK3A, CLEC12B, SLC6A1, RP1L1, COBL, TMEM176B, GFRA3, TMTC3, CD300A, OLIG3, SLC30A2, MUC22, BFSP2, MPL, HMX1, GYS2, RTP4, SFRP1, OR6J1, LHX1,
BTBD19, ACTR2, FABP12, GABRA6, CCL3L3, GPR22, SLC39A1, RFPL3, AVPR2, TPSD1, C1orf146, C9orf152, RNASE6, SCPPPQ1, STING1, EIF2S3B, ZAR1, GRAMD4, MYH4, SPRR2F, LMNTD1, TMPRSS4, UGT1A10, PAPOLB, CCDC198,
CLXN, MSANTD5, HSFX3, PNMA6F, SPEGNB, SMIM45, IHO1, STPG3, SEPTIN12, GSTT4, DISP3, LYSET, OR52E4, IMPG1, PRDM7, AMHR2, IL31RA, ZSWIM2, ZSWIM1, EDAR, G6PC1, SAXO3, CLDN2, TMIE, RHOXF2,
SCRT1, TFEC, MIP, CSAG2, WDR93, NPIPB8, CAPN8, PPM1E, CLEC17A, GLI4, S100P, CCR8, CDSN, TBX21, BTNL2, TBPL2, CDRT15L2, MUC5AC, MAGEB17, SERPINB11, PABPN1L, AGR2, CHIT1, LY96, ITGB7,
STMND1, SUN5, ITGB3, CROCC2, AGAP2, NUTM2D, SLC45A1, DSC1, ANKRD60, TNR, OR56A3, OXGR1, IER3IP1, WFDC9, CSF2RB, KCNK3, PAGE4, ERCC8, KRT3, COX6A2, NUPR1, LMOD2, PCDHGB1, ALOXE3, EPO,
GLT6D1, REG1A, CYP3A43, SLC25A31, PADI1, ENO1, STS, PF4V1, ZNF831, VMO1, GOLGA8T, CEACAM20, GALNT5, ASCL5, CFB, CLEC2B, GALP, NMBR, PSMA7, FGF10, PSG9, SPRN, SLITRK1, TRPM8, CGA,
BIN2, PIK3C2G, LGALS12, MAGEA12, KCNH3, MRPS5, HMGB4, GAB2, PGK1, REEP2, IGSF11, RBPMS, ZNF772, DSN1, STAM, RNF208, BID, CSNK1G2, MACROH2A2, PPIL1, SNX5, ANGPTL2, DHRS7B, RPL23, SPOCK3,
GID4, CSF2RA, CUTA, NPIPB5, PDE10A, FLYWCH2, MOB3B, RPL36, ZNF816, VIPR2, C1orf210, SEC11A, RBPJL, PDK2, RND3, PSMA5, RMI2, EDNRA, TTC4, SUSD6, FBF1, BLOC1S5, MAFK, RAB40C, HSPA8,
NHP2, TTYH3, LRRC8C, LRFN5, SLC7A3, MTNAP1, MYO16, SYTL3, FEZ2, CNP, CCL26, BAG6, RPA1, MCCC1, RAB3D, PTPN1

Decreased expression (122):
CYFIP2 DXO SLITRK4 RAB3IL1 RPTOR RUMY3 FOSB OSBPL1A SLCO3A1 DPF3 NIPBL KCNH6 ACTRT3 SYTL5 TRMO TRPV6 TEAD4 FAM86B1 FCRLB ELMO3 NOA1 TRIM34 UBA3 RIDA WDR5
ZNF329 MBP OTULIN SCUBE3 E2F4 SERPINE3 CAND1 LRRC4B SLC2A9 LRRC55 WNT9B ZNF324B HS2ST1 RGPD1 SYCP3 C2orf72 MEI1 CXorf65 TNFSF13B SCARA5 NTRK2 TSGA10IP NR1I2 SPINK1 TM4SF1
MYOT CFAP276 SAMD11 GDF9 PROB1 HHIPL2 DRD2 TTC9B GTF2A1L CCDC157 SEMG1 KCNK9 NLRP14 WFDC1 CPA2 SPINK9 KIF12 PDZD2 RNF11 HEATR5B GSTK1 CDIPT BRAP NCALD CLSTN3
ODC1 SLC16A12 COL4A5 TAFA5 MSI2 NCAPH2 RUMY4 PUM2 FRMD5 ZNF678 SLC7A14 EVI5 TRIM24 SLC25A18 MRAP SLC10A1 CDK5RAP2 SYTL2 SCD5 DCLRE1B TMEFF1 ORAI1 PELI2 ING3 VSTM4
P2RY1 BLOC1S3 OSBPL7 SFRP4 PIK3CB WDR91 MFSD11 DGAT2 CALCR CLEC16A MOSPD1 CCDC107 PPP3CB DYNC2H1 ATP2B1 SERINC2 PRPF18 SUGP2 HDX ZNF280C SLC35B2 GRHL2
